BC-21-EB65_0.01uM
Homo sapiens, Harmonizome dataset NIBR DRUG-seq U2OS MoA Box Gene Expression Profiles

Dose=0.01uM, Uridine-5'-Diphosphate, P2Y6 purinoceptor antagonist targeting P2RY6 (Novartis, 6031)

Link: https://pubchem.ncbi.nlm.nih.gov/compound/6031
Set type: drug perturbation
Association: gene-drug perturbation associations by differential expression of gene following drug perturbation
Measurement: gene expression by RNA-seq

Increased expression (89):
- GAPDH (glyceraldehyde-3-phosphate dehydrogenase)
- APRT (adenine phosphoribosyltransferase)
- HSPB1 (heat shock protein family B (small) member 1)
- KRT17 (keratin 17)
- ANXA2 (annexin A2)
- COX5B (cytochrome c oxidase subunit 5B)
- RPL28 (ribosomal protein L28)
- LGALS1 (galectin 1)
- VPS28 (VPS28 subunit of ESCRT-I)
- TBCB (tubulin folding cofactor B)
- RPL18 (ribosomal protein L18)
- IFITM3 (interferon induced transmembrane protein 3)
- COX8A (cytochrome c oxidase subunit 8A)
- TMEM147 (transmembrane protein 147)
- SNRPB (small nuclear ribonucleoprotein polypeptides B and B1)
- BOP1 (BOP1 ribosomal biogenesis factor)
- PPP4C (protein phosphatase 4 catalytic subunit)
- CST3 (cystatin C)
- TIMP1 (TIMP metallopeptidase inhibitor 1)
- RPS15 (ribosomal protein S15)
- GNAS (GNAS complex locus)
- RPL37A (ribosomal protein L37a)
- PYCR1 (pyrroline-5-carboxylate reductase 1)
- LAGE3 (L antigen family member 3)
- RPS5 (ribosomal protein S5)
- RPL8 (ribosomal protein L8)
- NDUFS7 (NADH:ubiquinone oxidoreductase core subunit S7)
- NDUFA11 (NADH:ubiquinone oxidoreductase subunit A11)
- COX6B1 (cytochrome c oxidase subunit 6B1)
- CCL4L2 (C-C motif chemokine ligand 4 like 2)
- PUSL1 (pseudouridine synthase like 1)
- ECI1 (enoyl-CoA delta isomerase 1)
- LOC112694756 (uncharaterized LOC112694756)
- FAHD2A (fumarylacetoacetate hydrolase domain containing 2A)
- RPLP2 (ribosomal protein lateral stalk subunit P2)
- IFITM2 (interferon induced transmembrane protein 2)
- CCNI (cyclin I)
- GAMT (guanidinoacetate N-methyltransferase)
- SCAND1 (SCAN domain containing 1)
- PHPT1 (phosphohistidine phosphatase 1)
- CORO1B (coronin 1B)
- TUFM (Tu translation elongation factor, mitochondrial)
- UPP1 (uridine phosphorylase 1)
- EIF5AL1 (eukaryotic translation initiation factor 5A like 1)
- COPE (coat protein complex I subunit epsilon)
- SSR4 (signal sequence receptor subunit 4)
- TIMM17B (translocase of inner mitochondrial membrane 17B)
- NDUFA3 (NADH:ubiquinone oxidoreductase subunit A3)
- MZT2B (mitotic spindle organizing protein 2B)
- ISG15 (ISG15 ubiquitin like modifier)
- RPL18A (ribosomal protein L18a)
- CUEDC2 (CUE domain containing 2)
- MICOS13 (mitochondrial contact site and cristae organizing system subunit 13)
- TMEM109 (transmembrane protein 109)
- LSM7 (LSM7 homolog, U6 small nuclear RNA and mRNA degradation associated)
- NDUFB7 (NADH:ubiquinone oxidoreductase subunit B7)
- PSMD12 (proteasome 26S subunit, non-ATPase 12)
- NAA10 (N-alpha-acetyltransferase 10, NatA catalytic subunit)
- RUVBL2 (RuvB like AAA ATPase 2)
- CIB1 (calcium and integrin binding 1)
- FES (FES proto-oncogene, tyrosine kinase)
- PSMC3 (proteasome 26S subunit, ATPase 3)
- LMNA (lamin A/C)
- GPS2 (G protein pathway suppressor 2)
- TMEM9 (transmembrane protein 9)
- MCM4 (minichromosome maintenance complex component 4)
- SEC61A1 (SEC61 translocon subunit alpha 1)
- IMPDH2 (inosine monophosphate dehydrogenase 2)
- CNPY3 (canopy FGF signaling regulator 3)
- GADD45GIP1 (GADD45G interacting protein 1)
- RPS9 (ribosomal protein S9)
- FAHD2B (fumarylacetoacetate hydrolase domain containing 2B)
- TECR (trans-2,3-enoyl-CoA reductase)
- GUK1 (guanylate kinase 1)
- HMGA1 (high mobility group AT-hook 1)
- ATOX1 (antioxidant 1 copper chaperone)
- TMEM238 (transmembrane protein 238)
- PLEC (plectin)
- METTL26 (methyltransferase like 26)
- NPLOC4 (NPL4 homolog, ubiquitin recognition factor)
- S100A6 (S100 calcium binding protein A6)
- P3H1 (prolyl 3-hydroxylase 1)
- DPM3 (dolichyl-phosphate mannosyltransferase subunit 3, regulatory)
- MPG (N-methylpurine DNA glycosylase)
- COX6A1 (cytochrome c oxidase subunit 6A1)
- S100A2 (S100 calcium binding protein A2)
- PKMYT1 (protein kinase, membrane associated tyrosine/threonine 1)
- TCF25 (TCF25 ribosome quality control complex subunit)
- PPIB (peptidylprolyl isomerase B)

Decreased expression (58):
ERH, CUTC, EIF4G2, B2M, ZFP91, YBX3, CAV1, MRPL9, ANKRD40, DUSP12, OLA1, TPT1, AKIRIN1, LNP1, CCDC25, ANXA5, CITED2, PSMD10, BAG2, FBXO28, ST6GALNAC5, TARDBP, NFATC3, PINK1, USP21,
DHRS2, TRA2B, DDX10, PANK3, HDGFL3, CLDND1, MAGEF1, RNF38, ENOSF1, APOLD1, RCN1, MSL1, LRRC37B, CAPN2, MRFAP1, PITPNB, BOLA3, RHOBTB3, RTKN2, IRF2BP2, UBE2Q2, UBTD2, CCT6A, GMFB, EIF2B2,
HNRNPA2B1, UBE2E2, YME1L1, ZNF189, EIF2S2, MOCS2, CDC123, ADI1
